BRD-K07023879_-666_HT29_6.0_h_10.0_um
Homo sapiens, Harmonizome dataset LINCS L1000 CMAP Signatures of Differentially Expressed Genes for Small Molecules

Set type: small molecule perturbation
Association: gene-small molecule associations by differential expression of gene following small molecule perturbation
Measurement: gene expression by L1000 assay

Increased expression (13):
- 1060P11.3
- CCL4 (C-C motif chemokine ligand 4)
- DDIT4 (DNA damage inducible transcript 4)
- DEPP1 (DEPP autophagy regulator 1)
- GLUL (glutamate-ammonia ligase)
- IL2RB (interleukin 2 receptor subunit beta)
- IL32 (interleukin 32)
- PLCB3 (phospholipase C beta 3)
- TFAP2A (transcription factor AP-2 alpha)
- TLK2 (tousled like kinase 2)
- TNFSF10 (TNF superfamily member 10)
- TRIB3 (tribbles pseudokinase 3)
- TUBB2A (tubulin beta 2A class IIa)

Decreased expression (23):
- ENPP1 (ectonucleotide pyrophosphatase/phosphodiesterase 1)
- DDX10 (DEAD-box helicase 10)
- MSLN (mesothelin)
- FABP1 (fatty acid binding protein 1)
- ITM2A (integral membrane protein 2A)
- FOSB (FosB proto-oncogene, AP-1 transcription factor subunit)
- ADIRF (adipogenesis regulatory factor)
- TRIM14 (tripartite motif containing 14)
- DKK1 (dickkopf Wnt signaling pathway inhibitor 1)
- CXADR (CXADR cell adhesion molecule)
- CCN1 (cellular communication network factor 1)
- TFRC (transferrin receptor)
- TSPAN7 (tetraspanin 7)
- PSPH (phosphoserine phosphatase)
- SLC6A14 (solute carrier family 6 member 14)
- PODXL (podocalyxin like)
- TMT1A (thiol methyltransferase 1A)
- SLCO3A1 (solute carrier organic anion transporter family member 3A1)
- CDH1 (cadherin 1)
- NT5E (5'-nucleotidase ecto)
- EPCAM (epithelial cell adhesion molecule)
- ID1 (inhibitor of DNA binding 1)
- CYP4B1 (cytochrome P450 family 4 subfamily B member 1)
